Organism: Mus musculus
Source: Enrichr library RNAseq Automatic GEO Signatures Mouse
Set type: genes differentially expressed between conditions of a GEO RNA-seq study

Up-regulated or higher (250):
1110065P20Rik, 2010315B03Rik, 3830403N18Rik, Abhd10, Actr10, Ahcy, Ang, Aph1b, Atp5f1e, Atp5me, Atp5mf, Atp5mg, Atp5mk, Atp6v0e, Bad, Bdh2, Bet1l, Bhmt, Bloc1s1, Btbd9, C1galt1c1, CAAA01147332.1, CAAA01180111.1, Castor2, Catspere2,
Ccdc28b, Ccdc90b, Ccl11, Ccl2, Cd302, Cebpzos, Celf3, Cep290, Cep85, Cetn3, Cfap100, Cfap74, Chchd1, Col5a2, Commd1, Commd3, Cops9, Cox16, Cox20, Cox6c, Cox7a2, Cox7b, Crlf2, Cst3, Cys1,
Dcdc2b, Def8, Dgkq, Drap1, Ecm1, Eef1akmt2, Eif3e, Enkur, Evi2, Fancc, Fance, Foxc2, Frmd3, Fundc2, Gabrd, Galk1, Gfra3, Glrx3, Gm10163, Gm10177, GM10478, Gm12338, Gm12895, Gm12896, Gm13283,
Gm13717, Gm13736, Gm14322, Gm14418, GM15662, Gm16042, Gm20482, Gm21083, Gm21149, Gm21190, Gm2237, Gm28661, Gm3468, Gm4149, Gm45105, Gm45234, Gm4804, Gm4956, Gm6548, Gm7666, Gm9847, Gmds, Grm7, H1f2, Hdac1,
Hectd3, Hmgn2, Hmgn3, Hsd17b8, Idua, Ifitm2, Ifnz, Il1rapl1, Insyn2a, Itgb1bp1, Kcnn2, Kdelr3, Klhl9, Kmt2b, Lars2, Lemd2, Lgals4, Lsm3, Lsm8, Lum, Lxn, Mcee, Mcfd2, Megf8, Micos13,
Mrps24, Mrps33, mt-Nd3, Mtln, Ndufa2, Ndufa7, Ndufb11, Ndufb3, Ndufb4c, Ndufc2, Nenf, Ngf, Nnmt, Nrxn1, Nsun7, Nudt7, Numbl, Nxpe2, Oaf, Olfml2a, Opcml, Or51ab3, Paqr6, Paqr7, Pdcd10,
Pet100, Pex39, Pfdn4, Phactr1, Phip, Pigp, Pigyl, Pira13, Pira2, Pitpnm2, Polr2i, Polr2k, Ppih, Ppp2r3d, Prkg2, Prss23, Psma4, Psmb5, Rab28, Rab6b, Rabac1, Rbmxl2, Rcn2, Ring1, RP23-402O17.1,
RP24-152F23.1, RP24-152F23.5, RP24-77E13.4, Rpa3, Rpl15-ps3, Rpl22l1, Rpl26, Rpl3, Rpl36a-ps2, Rps27l, Rps7, Rsl1, Rtraf, S100a6, Saa1, Saa2, Sc5d, Sec22a, Sec61b, Sec61g, Selenof, Selenom, Sem1, Serhl, Serpinb6c,
Sft2d1, Slirp, Smim11, Smpdl3a, Spag17, Spcs1, Spg21, Spink1, Ssr4, Stk11ip, Stoml1, Sumo1, Tbca, Tdg-ps, Tdg-ps2, Tekt2, Thnsl1, Tmed3, Tmem205, Tmem219, Tmem256, Tmem258, Tmem68, Tmem9, Tmsb4x,
Tomm40l, Tomm7, Trav13-5, Treml6, Tulp2, Ube2w, Ubxn6, Umad1, Uqcc2, Uqcr10, Vcf2, Vmn2r29, Wrnip1, Zc2hc1a, Zfp1003, Zfp125, Zfp268, Zfp273, Zfp429, Zfp708, Zfp738, Zfp874a, Zfp931, Zfp932, Zfp969

Down-regulated or lower (248):
1700001J11Rik, 3110009E18Rik, 3110070M22Rik, 4833420G17Rik, A930018M24Rik, Abhd15, Abraxas2, AC149090.1, Adgrb2, AI607873, Amd2, Ankrd6, Anxa2r1, Aqr, Atp10d, Atp2a2, Atp6v1c1, Atxn7l1, Avpr1a, B430203G13Rik, BC023105, BC035947, Bcl6, Bglap3, Btnl2,
Calcoco1, Capza1, Casp2, Ccdc169, Cdh6, Cdk5rap1, Chtf8, Cldn11, Clec3b, Cnot2, Cphx1, Cpz, Cxcl11, Cyb561a3, Cyfip2, Dapk1, Ddit4l, Derl3, Desi2, Dgkz, Dkc1, Dnajc7, Eif3a, Eml4, Eprs1,
Ercc5, Fbxw19, Fntb, Ftl1-ps1, Ftl1-ps2, Ftl2-ps, Fv1, Gabra2, Gdpd3, Gemin5, Gid4, Gins2, Gja1, Gm10182, Gm10409, Gm11400, Gm11868, Gm14150, Gm14542, Gm15459, Gm15772, Gm16016, Gm16531, Gm18733, Gm1972,
Gm20472, Gm20474, GM21967, Gm26920, Gm28230, Gm28438, Gm2974, Gm3020, Gm3194, Gm3373, Gm3375, Gm3383, Gm3411, Gm3558, Gm3629, Gm37313, Gm4134, Gm5380, Gm5620, Gm5898, Gm6685, Gm6969, Gm7334, Gm7336, Gm7887,
Gm7993, Gm8797, Gm8815, Gm9794, Gm9797, Gpatch11, Grik1, H2-Ea, H2-M6-ps, H2-Q1, H2-Q10, H2-Q2, H2-T13, H2-T27, H2-T5, H2-T7, H60b, Hacd3, Hdac1-ps, Hmgn2-ps, Hoxd3, Hoxd4, Hsp90aa1, Iars1, Ighv1-4,
Ighv1-67, Igkv4-68, Impdh2, Ints13, Ipo7, Itga8, Itih6, Jarid2, Klra1, Knop1, Lamtor3l, Ldaf1, Lmntd1, Lmtk2, Lrpprc, Ly6k, Mcmbp, Mettl8, Mfsd1, Mis12, Ms4a4a, Msh2, Mtrex, Mucl1, Mycn,
Ndufa12-ps, Nlrp1a, Nnt, Noct, Nol8, Nrdc, Pacsin1, Padi2, Parp14, Pcsk9, Pgam1-ps2, Phactr4, Pik3r1, Pik3r3, Plekhh1, Ppfia1, Ppp1r14c, Prps2, Psen1, Psmd1, Rab3b, Rap1gap2, Rasl11a, Rassf3, Raver1,
Rbpj-ps3, Rd3, Rhoj, Rnf180, Rnf26rt, RP23-179K7.3, Rpl15-ps2, Rpl15-ps6, Rpl3-ps1, Rps18-ps3, Rps18-ps5, Rps18-ps6, Rps7-ps3, Rtraf-ps, Scyl2, Sde2, Sfi1, Sgpl1, Six4, Slc15a2, Slc25a30, Slc31a1, Slc31a2, Slc38a7, Slf2,
Smim40-ps, Srbd1, Srpra, Ssc5d, Ssh2, Supt16, Syt4, Tafa1, Tcf7, Tcp11l2, Tdg, Tent2-ps1, Tlr11, Tlr7, Tmem151a, Tmem254, Tmem267, Tmem87a, Tmod1, Tnpo3, Tra2a, Trp53, Tsr1, Tubgcp4, Txnl4a,
Ube4a, Upk1b, Usp15, Usp39, Vipas39, Vmn2r-ps54, Vps26b, Vps52, Wasf2, Washc2, Wdr46, Wdtc1, Xbp1, Yap1, Zbtb35, Zdhhc6, Zfp459, Zfp57, Zfp658, Zfp949, Zfp976, Zfp977, Zim1

Set: Rhoj-Bad Achilles Heel Braf GSE101859 1
Study: GSE101859
